Organism: Mus musculus
Source: Enrichr library SysMyo Muscle Gene Sets
Set type: genes differentially expressed in disease samples or models against controls
Resource: http://sys-myo.rhcloud.com/

Up-regulated or higher (107):
- Ankrd2 (ankyrin repeat domain 2)
- Qpct (glutaminyl-peptide cyclotransferase (glutaminyl cyclase))
- Asxl1 (ASXL transcriptional regulator 1)
- Dnajb9 (DnaJ heat shock protein family (Hsp40) member B9)
- Atp6v1c1 (ATPase, H+ transporting, lysosomal V1 subunit C1)
- Rgs9bp (regulator of G-protein signalling 9 binding protein)
- Gdnf (glial cell line derived neurotrophic factor)
- Zfp346 (zinc finger protein 346)
- Inpp5k (inositol polyphosphate 5-phosphatase K)
- St13 (suppression of tumorigenicity 13)
- Cnppd1 (cyclin Pas1/PHO80 domain containing 1)
- Cox8b (cytochrome c oxidase subunit 8B)
- Cox7a2l (cytochrome c oxidase subunit 7A2 like)
- Ucp3 (uncoupling protein 3 (mitochondrial, proton carrier))
- Acaa2 (acetyl-CoA acyltransferase 2)
- Zbtb42 (zinc finger and BTB domain containing 42)
- Pcmtd2 (protein-L-isoaspartate (D-aspartate) O-methyltransferase domain containing 2)
- Gm26532
- Nub1 (negative regulator of ubiquitin-like proteins 1)
- Cog4 (component of oligomeric golgi complex 4)
- Cdkn1b (cyclin dependent kinase inhibitor 1B)
- Ctsf (cathepsin F)
- C1qtnf12 (C1q and tumor necrosis factor related 12)
- Klf11 (Kruppel-like transcription factor 11)
- 2410006H16Rik (RIKEN cDNA 2410006H16 gene)
- Xpa (xeroderma pigmentosum, complementation group A)
- Impa2 (inositol monophosphatase 2)
- Taf7 (TATA-box binding protein associated factor 7)
- Synj2 (synaptojanin 2)
- Sdf2 (stromal cell derived factor 2)
- Erbb2 (erb-b2 receptor tyrosine kinase 2)
- Txnip (thioredoxin interacting protein)
- Klf10 (Kruppel-like transcription factor 10)
- Chchd5 (coiled-coil-helix-coiled-coil-helix domain containing 5)
- Tmem129 (transmembrane protein 129)
- Fbxo21 (F-box protein 21)
- Tmem86a (transmembrane protein 86A)
- Mfhas1 (malignant fibrous histiocytoma amplified sequence 1)
- Rapsn (receptor-associated protein of the synapse)
- Decr1 (2,4-dienoyl CoA reductase 1, mitochondrial)
- Camta1 (calmodulin binding transcription activator 1)
- Rell1 (RELT-like 1)
- Tmem116 (transmembrane protein 116)
- Mapk8ip3 (mitogen-activated protein kinase 8 interacting protein 3)
- Fbp2 (fructose bisphosphatase 2)
- Zcchc14 (zinc finger, CCHC domain containing 14)
- Phf1 (PHD finger protein 1)
- Sec24c (SEC24 homolog C, COPII coat complex component)
- Nkiras2 (NFKB inhibitor interacting Ras-like protein 2)
- 0610040B10Rik (RIKEN cDNA 0610040B10 gene)
- Cyp2d22 (cytochrome P450, family 2, subfamily d, polypeptide 22)
- Tbc1d15 (TBC1 domain family, member 15)
- Cln6 (ceroid-lipofuscinosis, neuronal 6)
- Ikbkg (inhibitor of kappaB kinase gamma)
- Ttc3 (tetratricopeptide repeat domain 3)
- Chrna1 (cholinergic receptor nicotinic alpha 1 subunit)
- Nos1 (nitric oxide synthase 1, neuronal)
- Wdr45 (WD repeat domain 45)
- Kdm3a (lysine (K)-specific demethylase 3A)
- Serf2 (small EDRK-rich factor 2)
- Zfas1 (zinc finger, NFX1-type containing 1, antisense RNA 1)
- Ccndbp1 (cyclin D-type binding-protein 1)
- Kcnq4 (potassium voltage-gated channel, subfamily Q, member 4)
- Slc25a34 (solute carrier family 25, member 34)
- Eif3h (eukaryotic translation initiation factor 3, subunit H)
- Rab15 (RAB15, member RAS oncogene family)
- Slc27a1 (solute carrier family 27 (fatty acid transporter), member 1)
- Tgif1 (TGFB-induced factor homeobox 1)
- Alas1 (aminolevulinic acid synthase 1)
- Mtmr1 (myotubularin related protein 1)
- Kat8 (K(lysine) acetyltransferase 8)
- Aco2 (aconitase 2, mitochondrial)
- Il10rb (interleukin 10 receptor, beta)
- Pdk4 (pyruvate dehydrogenase kinase, isoenzyme 4)
- Anapc7 (anaphase promoting complex subunit 7)
- Dnttip2 (deoxynucleotidyltransferase, terminal, interacting protein 2)
- Etfdh (electron transferring flavoprotein, dehydrogenase)
- Fgf9 (fibroblast growth factor 9)
- Ccdc163 (coiled-coil domain containing 163)
- Timcc (TIM double twin CX3C motif chaperone)
- Eci2 (enoyl-Coenzyme A delta isomerase 2)
- Cat (catalase)
- Mthfr (methylenetetrahydrofolate reductase)
- Golga2 (golgin A2)
- Fnip1 (folliculin interacting protein 1)
- Ago4 (argonaute RISC catalytic subunit 4)
- Appl2 (adaptor protein, phosphotyrosine interaction, PH domain and leucine zipper containing 2)
- Pik3ip1 (phosphoinositide-3-kinase interacting protein 1)
- Egln3 (egl-9 family hypoxia-inducible factor 3)
- Angptl4 (angiopoietin-like 4)
- Ulk3 (unc-51-like kinase 3)
- Chkb (choline kinase beta)
- Narf (nuclear prelamin A recognition factor)
- Hsdl1 (hydroxysteroid dehydrogenase like 1)
- Pvr (poliovirus receptor)
- Pmm1 (phosphomannomutase 1)
- Nmrk2 (nicotinamide riboside kinase 2)
- Paip2 (polyadenylate-binding protein-interacting protein 2)
- Mlycd (malonyl-CoA decarboxylase)
- Acadl (acyl-Coenzyme A dehydrogenase, long-chain)
- Dapk3 (death-associated protein kinase 3)
- Hadha (hydroxyacyl-CoA dehydrogenase trifunctional multienzyme complex subunit alpha)
- Bri3 (brain protein I3)
- Ldb1 (LIM domain binding 1)
- Nceh1 (neutral cholesterol ester hydrolase 1)
- 1810044D09Rik (RIKEN cDNA 1810044D09 gene)
- Gm5617 (predicted gene 5617)

Gene list: MGS809 Murine age1wk gastroc Tfr1 KO v WT GSE68675
Study: GSE68675
